Set: CPC003 VCAP 24H-nizatidine-10.0
Species: Homo sapiens
Database: Enrichr library LINCS L1000 Chem Pert
Set type: genes differentially expressed after treatment with a drug or compound
Resource: https://clue.io/

Up-regulated or higher (132):
AASS, ABCC5, ACAA2, ADAT1, AKAP13, ARHGAP12, ARID4B, ASB4, ASMTL, ATF2, ATG12, ATN1, ATP6V0C, ATP8B2, ATRAID, AZGP1, BEST2, CAD, CARD8, CCND2, CDC42EP1, CDC42EP4, CHRM2, CLCNKB, COCH,
COMMD8, CREB1, CROCCP3, CYP2C9, DBP, DNMT1, DOCK9, DPF2, DTNA, DUSP7, ELL2, ENTPD4, ESR1, ETAA1, EZR, FAM234B, FBLN2, FCHO1, FKBP1A, GABBR2, GCLC, GFUS, GNL3L, HBS1L, HOMER2,
HTR5A, IFT122, IGF1R, IL16, IMPG1, INF2, ING1, INO80B, IREB2, ITGBL1, ITPR1, KARS1, KAT7, KAZN, KCNJ12, KCNJ5, KCNK15, KCNMA1, KDM4A, KERA, KHDRBS3, KIAA0509, KNG1, KRT31, LAMP2,
LCN2, LGR4, LILRA5, LMO4, LOC100499177, LRBA, MACF1, MAMLD1, MMP2, MOG, MPP3, MPZL1, MVB12B, MYO1F, NFATC3, NPRL3, NRXN2, NUDT9, OAT, OSBPL7, OSM, P2RY13, PATJ, PKP3, PLXNB2,
PPFIBP2, PPIA, PPP2R5A, PPP2R5B, PPP2R5D, PPP6R1, PRKCH, PRKX, PRPF18, PRY, PSMD10, PTMA, PYCR3, RNF167, SERPINA6, SND1-IT1, SOS2, ST6GALNAC2, TAF6, TAFAZZIN, TAPBPL, TAX1BP1, TBC1D1, TBX10, TCF12,
TCF20, TCTN1, TFEB, TM6SF1, TOMM34, UGDH, WASHC3

Down-regulated or lower (75):
CYP20A1, CCL5, DPY19L2P2, PRB1, MMP1, APOC4, BCLAF1, PSMC6, PDIA6, TIPARP, CD69, PLXND1, ATF7IP, CPNE3, DPT, EPHA7, IGFBP1, DUS2, ABCF3, ASGR2, AKR1C1, CASP2, HHEX, DNPH1, USP14,
GARRE1, GM2A, IGFBP2, QTMAN, SIRT5, ANXA11, FAM120A, CD86, DPYD, DHRS2, FAM163A, ARHGAP35, YJU2, EHMT1, BEX4, SLC27A3, CENPS, CLN3, COL11A1, APC2, PTGS1, PVRIG, FGA, AFF1, GPR161,
SESN1, CACNB1, PLEKHJ1, CSTF1, CDIP1, HLF, CHRNG, EXTL1, BTF3P11, ATG3, RPS6, SPP1, ADAMTS9, COL8A1, OXA1L, PUM2, CSF2RA, KIF5C, DAXX, NMT1, PRKACA, DNAJC4, KNOP1, RETREG2, CAPRIN2
